Set: LJP006 HS578T 24H-OSI-027-10
Species: Homo sapiens
Database: Enrichr library LINCS L1000 Chem Pert
Set type: genes differentially expressed after treatment with a drug or compound
Resource: https://clue.io/

Up-regulated or higher (120):
- NPIPA1 (nuclear pore complex interacting protein family member A1)
- PIK3IP1 (phosphoinositide-3-kinase interacting protein 1)
- SFXN3 (sideroflexin 3)
- EPS15 (epidermal growth factor receptor pathway substrate 15)
- HS1BP3 (HCLS1 binding protein 3)
- F13A1 (coagulation factor XIII A chain)
- LETMD1 (LETM1 domain containing 1)
- FZD7 (frizzled class receptor 7)
- CDC16 (cell division cycle 16)
- HDAC5 (histone deacetylase 5)
- SULF1 (sulfatase 1)
- TPP1 (tripeptidyl peptidase 1)
- GRN (granulin precursor)
- ANKRD36B (ankyrin repeat domain 36B)
- CAMLG (calcium modulating ligand)
- HDAC6 (histone deacetylase 6)
- CSNK2A2 (casein kinase 2 alpha 2)
- CTSK (cathepsin K)
- KLHL24 (kelch like family member 24)
- TCF7L2 (transcription factor 7 like 2)
- ABCA2 (ATP binding cassette subfamily A member 2)
- DNAJB2 (DnaJ heat shock protein family (Hsp40) member B2)
- THBS3 (thrombospondin 3)
- MNT (MAX network transcriptional repressor)
- SH3BGRL (SH3 domain binding glutamate rich protein like)
- SH3GLB2 (SH3 domain containing GRB2 like, endophilin B2)
- LXN (latexin)
- NUAK1 (NUAK family kinase 1)
- LINC00342 (long independently transcribed non-coding RNA 342)
- IRS2 (insulin receptor substrate 2)
- RARRES2 (retinoic acid receptor responder 2)
- PILRB (paired immunoglobin like type 2 receptor beta)
- PHYH (phytanoyl-CoA 2-hydroxylase)
- RAP2A (RAP2A, member of RAS oncogene family)
- RALA (RAS like proto-oncogene A)
- CCN3 (cellular communication network factor 3)
- NMRK1 (nicotinamide riboside kinase 1)
- MMP7 (matrix metallopeptidase 7)
- STX7 (syntaxin 7)
- CCDC85B (coiled-coil domain containing 85B)
- USP34 (ubiquitin specific peptidase 34)
- KRT23 (keratin 23)
- CIRBP (cold inducible RNA binding protein)
- CCNB1IP1 (cyclin B1 interacting protein 1)
- KLHL21 (kelch like family member 21)
- SKAP2 (src kinase associated phosphoprotein 2)
- NQO2 (N-ribosyldihydronicotinamide:quinone dehydrogenase 2)
- ZNF91 (zinc finger protein 91)
- HOXA5 (homeobox A5)
- ZNF292 (zinc finger protein 292)
- TTC3 (tetratricopeptide repeat domain 3)
- CDK19 (cyclin dependent kinase 19)
- FNBP1 (formin binding protein 1)
- IGBP1 (immunoglobulin binding protein 1)
- CDC25B (cell division cycle 25B)
- FXYD2 (FXYD domain containing ion transport regulator 2)
- PTPRO (protein tyrosine phosphatase receptor type O)
- ASPN (asporin)
- VCAN (versican)
- ST18 (ST18 C2H2C-type zinc finger transcription factor)
- SERPINF1 (serpin family F member 1)
- MCOLN3 (mucolipin TRP cation channel 3)
- H2BC12 (H2B clustered histone 12)
- ZNF266 (zinc finger protein 266)
- N4BP2L1 (NEDD4 binding protein 2 like 1)
- ANXA4 (annexin A4)
- NPC1 (NPC intracellular cholesterol transporter 1)
- SYNE3 (spectrin repeat containing nuclear envelope family member 3)
- NT5E (5'-nucleotidase ecto)
- CLEC2B (C-type lectin domain family 2 member B)
- THBS2 (thrombospondin 2)
- TNS3 (tensin 3)
- VAT1 (vesicle amine transport 1)
- ZNF277 (zinc finger protein 277)
- STX1A (syntaxin 1A)
- LPIN1 (lipin 1)
- TRAK2 (trafficking kinesin protein 2)
- TLE1 (TLE family member 1, transcriptional corepressor)
- ANGPTL2 (angiopoietin like 2)
- CCNG2 (cyclin G2)
- SPSB3 (splA/ryanodine receptor domain and SOCS box containing 3)
- ZMIZ1 (zinc finger MIZ-type containing 1)
- CRABP1 (cellular retinoic acid binding protein 1)
- H2AC25 (H2A clustered histone 25)
- SOX4 (SRY-box transcription factor 4)
- PARP8 (poly(ADP-ribose) polymerase family member 8)
- MIR22HG (MIR22 host gene)
- WDR13 (WD repeat domain 13)
- TFPI2 (tissue factor pathway inhibitor 2)
- SH3BP5 (SH3 domain binding protein 5)
- PLCG2 (phospholipase C gamma 2)
- PAPSS2 (3'-phosphoadenosine 5'-phosphosulfate synthase 2)
- COL11A1 (collagen type XI alpha 1 chain)
- MBNL2 (muscleblind like splicing regulator 2)
- SAT1 (spermidine/spermine N1-acetyltransferase 1)
- FOSB (FosB proto-oncogene, AP-1 transcription factor subunit)
- TPR (translocated promoter region, nuclear basket protein)
- FZD5 (frizzled class receptor 5)
- SOD2 (superoxide dismutase 2)
- NPDC1 (neural proliferation, differentiation and control 1)
- HECA (HECA ribonucleoprotein granule regulator)
- VNN1 (vanin 1)
- OPTN (optineurin)
- CDKN1A (cyclin dependent kinase inhibitor 1A)
- DDX42 (DEAD-box helicase 42)
- CCNG1 (cyclin G1)
- F2R (coagulation factor II thrombin receptor)
- SULT1C2 (sulfotransferase family 1C member 2)
- FABP4 (fatty acid binding protein 4)
- POLR1D (RNA polymerase I and III subunit D)
- SPRY1 (sprouty RTK signaling antagonist 1)
- GPNMB (glycoprotein nmb)
- PTGIS (prostaglandin I2 synthase)
- PLXNA1 (plexin A1)
- YPEL5 (yippee like 5)
- COMP (cartilage oligomeric matrix protein)
- SPON2 (spondin 2)
- COL18A1 (collagen type XVIII alpha 1 chain)
- CEP57 (centrosomal protein 57)
- PIGP (phosphatidylinositol glycan anchor biosynthesis class P)

Down-regulated or lower (114):
- AK4 (adenylate kinase 4)
- ALDH3A1 (aldehyde dehydrogenase 3 family member A1)
- ANOS1 (anosmin 1)
- APOC1 (apolipoprotein C1)
- ASCC3 (activating signal cointegrator 1 complex subunit 3)
- ASNS (asparagine synthetase (glutamine-hydrolyzing))
- ASPH (aspartate beta-hydroxylase)
- AUTS2 (activator of transcription and developmental regulator AUTS2)
- BNIP3 (BCL2 interacting protein 3)
- C1QBP (complement C1q binding protein)
- CA12 (carbonic anhydrase 12)
- CCND3 (cyclin D3)
- CCT5 (chaperonin containing TCP1 subunit 5)
- CDC25A (cell division cycle 25A)
- CDC6 (cell division cycle 6)
- CDK2 (cyclin dependent kinase 2)
- CKAP4 (cytoskeleton associated protein 4)
- CLU (clusterin)
- COL1A2 (collagen type I alpha 2 chain)
- CSE1L (chromosome segregation 1 like)
- CTPS1 (CTP synthase 1)
- CTSC (cathepsin C)
- CTSZ (cathepsin Z)
- CYCS (cytochrome c, somatic)
- CYP4B1 (cytochrome P450 family 4 subfamily B member 1)
- DDIT4 (DNA damage inducible transcript 4)
- DHCR24 (24-dehydrocholesterol reductase)
- DHFR (dihydrofolate reductase)
- DKC1 (dyskerin pseudouridine synthase 1)
- DTL (denticleless E3 ubiquitin protein ligase adapter)
- EIF4EBP1 (eukaryotic translation initiation factor 4E binding protein 1)
- EIF5A (eukaryotic translation initiation factor 5A)
- ELAVL1 (ELAV like RNA binding protein 1)
- EMP2 (epithelial membrane protein 2)
- ENO1 (enolase 1)
- FEN1 (flap structure-specific endonuclease 1)
- FOLR1 (folate receptor alpha)
- GALE (UDP-galactose-4-epimerase)
- GINS1 (GINS complex subunit 1)
- GINS2 (GINS complex subunit 2)
- GLIPR1 (GLI pathogenesis related 1)
- GNA11 (G protein subunit alpha 11)
- GSTM3 (glutathione S-transferase mu 3)
- HNRNPAB (heterogeneous nuclear ribonucleoprotein A/B)
- HSPA5 (heat shock protein family A (Hsp70) member 5)
- HSPB8 (heat shock protein family B (small) member 8)
- ICMT (isoprenylcysteine carboxyl methyltransferase)
- IFRD2 (interferon related developmental regulator 2)
- IGFBP5 (insulin like growth factor binding protein 5)
- KRT7 (keratin 7)
- LAPTM4B (lysosomal protein transmembrane 4 beta)
- LMNB1 (lamin B1)
- LRRC59 (leucine rich repeat containing 59)
- LTF (lactotransferrin)
- LYZ (lysozyme)
- MARS1 (methionyl-tRNA synthetase 1)
- MCM10 (minichromosome maintenance 10 replication initiation factor)
- MCM3 (minichromosome maintenance complex component 3)
- MCM5 (minichromosome maintenance complex component 5)
- MLLT11 (MLLT11 transcription factor 7 cofactor)
- MYBL2 (MYB proto-oncogene like 2)
- MYCBP (MYC binding protein)
- NEFL (neurofilament light chain)
- NME1 (NME/NM23 nucleoside diphosphate kinase 1)
- OPN3 (opsin 3)
- PBK (PDZ binding kinase)
- PCLAF (PCNA clamp associated factor)
- PCNA (proliferating cell nuclear antigen)
- PDIA3 (protein disulfide isomerase family A member 3)
- PDIA4 (protein disulfide isomerase family A member 4)
- PFKFB3 (6-phosphofructo-2-kinase/fructose-2,6-biphosphatase 3)
- PGAM1 (phosphoglycerate mutase 1)
- PGC (progastricsin)
- PGK1 (phosphoglycerate kinase 1)
- PHGDH (phosphoglycerate dehydrogenase)
- PITX1 (paired like homeodomain 1)
- PLAC8 (placenta associated 8)
- PLOD2 (procollagen-lysine,2-oxoglutarate 5-dioxygenase 2)
- PMAIP1 (phorbol-12-myristate-13-acetate-induced protein 1)
- POLE2 (DNA polymerase epsilon 2, accessory subunit)
- PSAT1 (phosphoserine aminotransferase 1)
- PSPH (phosphoserine phosphatase)
- PYCR1 (pyrroline-5-carboxylate reductase 1)
- RAB5IF (RAB5 interacting factor)
- RANBP1 (RAN binding protein 1)
- RGS1 (regulator of G protein signaling 1)
- RPN2 (ribophorin II)
- RRM2 (ribonucleotide reductase regulatory subunit M2)
- RTN1 (reticulon 1)
- SDF2L1 (stromal cell derived factor 2 like 1)
- SEL1L3 (SEL1L family member 3)
- SELENOT (selenoprotein T)
- SHCBP1 (SHC binding and spindle associated 1)
- SLC1A4 (solute carrier family 1 member 4)
- SLPI (secretory leukocyte peptidase inhibitor)
- SRGN (serglycin)
- SSR1 (signal sequence receptor subunit 1)
- TARS1 (threonyl-tRNA synthetase 1)
- TFF3 (trefoil factor 3)
- TIMELESS (timeless circadian regulator)
- TK1 (thymidine kinase 1)
- TMED2 (transmembrane p24 trafficking protein 2)
- TMEM47 (transmembrane protein 47)
- TMX1 (thioredoxin related transmembrane protein 1)
- TRIP13 (thyroid hormone receptor interactor 13)
- TUBG1 (tubulin gamma 1)
- TYMS (thymidylate synthetase)
- UGDH (UDP-glucose 6-dehydrogenase)
- VEGFA (vascular endothelial growth factor A)
- WARS1 (tryptophanyl-tRNA synthetase 1)
- WNT5A (Wnt family member 5A)
- XBP1 (X-box binding protein 1)
- YARS1 (tyrosyl-tRNA synthetase 1)
- ZWINT (ZW10 interacting kinetochore protein)
